Screen: Cell-essential genes in CALM/AF10 Cas9
Species: Mus musculus
Database: BioGRID ORCS
Description: authors reported genes that met a cut-off of FDR<0.25 as determined my Mageck
Cells: CALM/AF10 Cas9 (Acute Myeloid Leukemia Cell Line)
Setup: Timecourse, 16 Days
Phenotype: cell proliferation
Library: GECKO v2 (mouse) (CRISPRn, knockout, Cas9)
Format: Pool, negative selection
Genes scored: 1722
Analysis: MaGeCK
Study: Yamauchi T (2018), PMID 29478914

Hits (1722):
Gm10147, Vmn1r155, Dcps, Vmn1r259, Vmn1r260, Gm3317, Rpl23a, Vmn1r163, Mup19, Rnasek, H2bc23, Mir466b-2, Vmn1r131, Vmn1r258, Gm2012, Lrr1, Rack1, Tonsl, Ncbp2, Btbd35f1, Cnot3, Rps13, Mdn1, Gm6710, Hsd17b10,
Zscan4f, Hspa8, Mrpl44, Kansl3, Pelp1, Gm5796, Vmn2r45, Dad1, Psmc5, Strap, Rpl4, Rps8, Atp5mf, Kras, Mir466d, Rpl13, Polr2j, Mms22l, Rps15, Prmt5, Mcm7, Ints14, Slc7a11, Gm5458, Tti2,
Nedd8, Sfpq, Scgb1b7, Igf1r, Ciao1, Psmd14, Rps6, 9030624G23Rik, Upf2, Brd4, Farsa, Aldoa, Eif2b1, Rbbp4, Pramel48, Ssrp1, Utp23, H3c6, Rps3, Spin2d, Rpl30, Sacm1l, Tsc1, Smc3, Psmd13,
Pold3, Rpl26, Taf7, Rpl34-ps1, Psma4, Cpsf2, Rpusd4, Zfp970, Gtf2b, Med11, Mir6380, Mrpl17, Mrpl4, Ddx55, Anapc11, Gfer, Sp140l1, Pmvk, 668030, Sfi1, Mir682, Virma, Ints11, Nutf2, Dlst,
Sp110, Orc4, Manf, Nop16, Iars2, Mir3470a, Rps28, Rpp21, Pabpn1, Nfs1, Atp6v1b2, Nxf1, Ggps1, Pes1, Usp7, Fdps, Rpl5, Gpx4, Gtf3c1, Mir680-2, Rrm1, Ints4, Naca, Zcchc9, Msantd5f4,
Chmp6, Pcyt1a, Ndufab1, H4c4, Rps15a, Dhx36, Snrpe, Btbd35f15, Gemin5, Exosc7, Mir1970, Ubl5b, Dhps, Sptlc1, Jak2, Lyrm4, Zfp207, Mrps24, Vmn1r152, Hscb, D8Ertd738e, Tomm40, Psmc3, Alg2, Psmb7,
Tsen54, Phb2, Ddx1, Cand1, Thoc2, Rpp30, Kdm2a, Ndc80, Mrpl47, Chek1, Mir680-3, Orc3, Tuba1b, Rps23, Med8, Crcp, Vmn2r41, Mir669c, Fcf1, Eny2, Rpp14, Snip1, Pramel42, Hypk, Scgb2b2,
Atp5pd, Dhx38, Dnm2, Sdad1, Stat5b, Tuba1c, Slc25a3, Gm10662, Trnt1, Zfp407, Mrps34, Caml, Eif2b2, Iscu, Anapc10, Cfap298, Eef2, Acsl4, Mcm6, Toe1, Rragc, Mrpl22, Cops3, Rnf168, Spout1,
Rnpc3, Exosc8, Yy1, Srsf2, Gtf2h3, Letm1, Smc2, Smg5, Pim1, Dars1, Rps11, Speer1m, Rplp2, Tma16, Elp2, Uhrf1, Ndufaf7, Mir1895, Scgb2b15, Cxxc1, Nol11, Srp9, Pak1ip1, Adipor2, Ciao3,
Grpel1, Yae1d1, Sec22b, Top2a, Polr1b, Supv3l1, Cdc20, Wdr70, Mir8117, Snf8, Lsm4, Psmd1, Lsg1, Cdipt, Gm5797, Med17, Pot1a, Polr1h, Rps10, Spcs2, H3c15, Etnk1, Wdr5, Nprl3, Tnpo3,
Cenatac, Kti12, Fntb, Ipo11, Imp4, Dpy30, Ppp4c, Zzz3, Tsg101, Sf3a2, Dkc1, Phb1, Gapdh, Eif3i, Ube2i, Tada1, Wars1, Tpi1, Cnot11, Vmn1r240, Sod2, Gm10220, Rpl24, Sf3b2, Snrpg,
Gm16451, Eif1ad7, Efr3a, Psmd4, Rps18, Vmn2r38, Potefam3e, Cbx3, Upf1, Ddost, Prpf40a, Ctu2, Lamtor1, Psma6, Ssbp1, Crls1, Fli1, Arf1, Glul, Cstf3, Ndufs2, Eif2s3x, Dut, Cdk1, Bcl2l1,
Mir669a-2, Wsb2, Psmd8, Fbxo5, Zfp936, Psma3, Thap11, Hnrnpa1, Dtymk, Rad9a, Urod, Cox7b, Gm3383, Ikbkg, Umps, Lsm7, Mrpl39, Znhit1, Rbm27, Gm14819, Elp5, Polr1f, Ftsj3, Tufm, Taf5l,
Hlcs, Cenpm, Etf1, Rbm8a, Btbd35f17, Eif4a1, Recql4, Wnk1, Gabpb1, Gatb, D830030K20Rik, Kri1, Rad50, Snapc3, Preb, Traip, Dnajc11, Mettl16, Dnaja2, Rpl11, Uba1, Dicer1, Tsr1, Btaf1, Ube2g2,
Zbed4, Dusp12, Utp15, Sf3b1, Yju2, H4c17, Mup12, Cycs, Bub1b, Eif3f, Ctps1, Hspa14, Tkt, Get3, Dars2, Ptpn11, Xpo5, Rps19, Rplp0, Pira7, Snrpb, Copa, Rps2, Racgap1, Dcaf1,
Tmem208, Chaf1b, Bap1, Mir7073, Aurkb, Tprkb, Nsun4, Rps24, Kdm1a, Urb2, Smc1a, Hus1, Atp6v1g1, Vps25, Taf1c, Etv6, Eif1, Nubp1, Stx5a, Ric8a, Ak2, Chmp3, Rpl23, Hyou1, Dppa5a,
Ccnd3, Mcm5, Heatr1, Uba5, Atad3a, Vmn1r114, H2bc15, Fxn, Timm29, Rpl8, Sap30bp, Mir6236, Eif2b5, Pramel39-ps, Phf23, Dnajc21, Tada3, Pmf1, Iars1, Nsmce2, Rpl38, Mfap1b, Actr2, Uba52, Rpl28,
Kif23, Smg6, Gm5795, Snapc5, Gtf3c4, Rabif, Trmt6, Zfp971, Atg12, Dclre1b, Isg20l2, Vmn1r121, Mars2, Serbp1, Gar1, Ndufv1, Hnrnpa0, Speer1h, Pi4kb, Exoc5, Cpsf3, Sdhb, Nup88, Dnlz, Gcn1,
Fip1l1, Arfrp1, Psmb1, Rpl36a, Mup14, Mrpl12, Bcs1l, Sap18, Rpl36al, Tcp1, Hspe1, Vmn2r49, Mup1, Hpcal1, Mrps25, Mir3471-1, Eif3b, Psmb4, Cdc16, Rpl10a, H2ac24, Znhit3, Rpl21, Cul2, Dhx35,
Commd4, H3c10, Cenpa, Ssxb3, H2bc8, Men1, Ep300, Nmd3, Psma1, Mak16, Gtpbp4, Csnk1a1, Rpl35, Rpl37a, Defa35, Plk1, Ltv1, Rpl7a, Ndufaf8, Hnrnpu, Sltm, Mrpl33, Nom1, Rad51, Taf4,
Prpf38b, Rptor, Rps3a1, Vmn1r37, Vps33a, Exosc3, Rangap1, Gm4724, Mir1954, Pcyt2, Sephs2, Arcn1, Cnep1r1, Pwp2, Pnkp, Pgs1, Orc6, Shc1, Cs, Psmc1, Vmn2r43, Gm6902, Myc, Txnl4a, Polrmt,
Ccdc12, Tomm22, Polr3f, Api5, Haus6, Tardbp, Uqcc2, Med26, Med21, Rps27rt, Sys1, Terf2, Mrpl51, Ccnb1, Rps27a, Pno1, Rpl27a, Seh1l, Cnot10, Wdr33, Eftud2, Rpia, Pomp, H3c8, Dolk,
Dbr1, Pola2, Sf3a1, Ect2, Gfm1, Nucleolin, Rfc5, Rabggtb, Dctn5, Vmn2r44, Rpl36, Rps9, Exosc1, Eno1, Ddx56, Vmn1r166, Paics, Pabpc1, Eef1a1, Cdc45, Mbip, Ndufs8, Ppcs, Sod1, Ncaph2,
Nsd1, Adat3, Nbas, Smc4, Gm5622, Inip, Nol9, Srp68, Usb1, Atp6v1c1, Csnk1d, Nhp2, Gfi1, Kif4, Slc25a22, Gemin8, Mrpl23, Tbce, Tbl3, Cox7c, Cep57, Gmeb2, Bard1, Rpl17, Mup20,
Dhx29, Eif3a, Nsf, Rpl9, Bud31, Ube2m, Nelfb, Atp5me, Vcp, Mir7067, Rps4x, Rps27l, Dnajc17, Atpaf2, Ankle2, Fdxr, Leng8, Crnkl1, Rpl15, Hhex, Cars2, Eif5, Paxip1, Vmn1r165, Mrps21,
Ddx5, U2af1, Krr1, 2310011J03Rik, Alyreffm13, Sf3b4, Brd9, Brf1, Cog2, Ugt1a6a, Speer4e2, Ndufv2, H2az1, Rae1, Mrpl40, Rer1, Hcfc1, Slc35a1, Pop5, Ube2l3, Dnajc8, Anapc2, Rnps1, Zfp830, Gatc,
Mcph1, Urb1, Smg7, Anapc1, Nars1, Ddx20, Slc52a2, Esf1, Rrp12, Morf4l2, Polr2g, Meis1, Ap1m1, Wdr48, Btf3, Twnk, Nubp2, Eif6, Cdk9, Numa1, Kcnq5, Cebpz, Znhit6, Naa30, Hmgcs1,
Rrn3, Mybl2, Adsl, Alyreffm9, Mrpl57, Myb, Alad, Vmn1r160, Polr1c, Ppp4r2, Wdr73, Vmn1r101, Copg1, Ranbp2, Rcc1, Psmb2, Zfp942, Fdx2, Cox11, Chordc1, Fbxw11, Prl2c4, Cebpa, Rtn4ip1, Csf2rb,
Mms19, Slc1a5, Noc4l, Psmc4, Cflar, Dhdds, Rpl18, Rcor1, Rpl19, Gm20867, E030030I06Rik, Zpr1, Hdac3, Telo2, Rab10, Rad21, Rps12, Srp72, Mthfd1, Nans, Gpkow, Cpsf4, Rpl35a, Psmb6, Snrpa1,
Ciao2b, Ssu72, Atrip, Vmn1r132, Fech, Nopchap1, Ccnq, Rbm22, Vps16, Mir30c-1, Abce1, Mrpl10, Ttk, Mir8094, Ahctf1, Msi2, Etfa, Aars2, Hnrnpk, Trmu, Mroh2a, Tiprl, Rngtt, Atp13a1, Ercc2,
Tbcb, Ndufb4, Rpa1, Polr1g, Polr2h, Nrbp1, Rpl31, Gm17019, Scaf8, Hmgb2, Polr1d, Cdt1, Cct8, Eif3m, Ppat, Ddx10, Ppan, Vmn1r139, Eif3d, Sf3b5, Eif3e, Cct7, Abcb7, Ddx24, Cog7,
Zmat2, Ndufa9, Snrpf, Dolpp1, Suz12, Htatsf1, Rsl1d1, Mastl, Exosc2, Ints7, Rps16, Ilf2, Utp6, Nup188, Srprb, Atp5f1b, Terf1, Btbd35f16, H2ac23, Alg6, Sec61a1, Ufsp2, Armc10, Tgs1, Mir877,
Rex2, Rps5, Kmt2a, Vdac2, Jmjd6, Rfc2, Mphosph6, Donson, Kat6a, Ube2d3, Snu13, Fnta, Mir6369, Psmd3, Ran, Lonp1, Jtb, Wdr12, Spdl1, Rpl27, Snrnp35, Mcm2, Srsf3, Oxa1l, Psma5,
Obox2, Thoc3, Adat2, Cad, Ankrd40, Polr3b, Trpm7, Defa26, Atp6v1f, Septin7, Dgcr8, Prc1, Ccdc137, Nosip, Aagab, Alg1, Copb1, Gtf3c6, Snrpd2, Srsf7, Elf2, Hemk2, Txndc17, Snrpd3, Tada2b,
Haus1, Magoh, Ddx21, Pop7, Ppp1r8, Oip5, Mtbp, Relt, Pggt1b, Tsc2, Lage3, Sdhd, Hnrnpa3, Marchf5, Uxt, Glrx5, Pop1, Lsm8, Samm50, Ppp6c, Psmg3, Acaca, Gm16367, Zranb2, Smim26,
Pkm, Pcf11, Cds2, Farsb, Pdcd10, Ruvbl2, Prune1, Shq1, Nop58, Alyreffm14, Pmpcb, Cox5a, Triap1, Apex2, Ubp1, Gins1, Tmx2, Ppil4, Atp6v0c, Med23, Mtmr9, Zmynd8, Tmsb10, Hars1, Mrto4,
Rfc3, Ncapg2, Flad1, Polr2l, Ptbp1, Tuba1a, Scap, Il3ra, Snrnp27, Cnot1, Noc2l, Xab2, Oxsr1, Uqcrb, Timm13, Mrpl45, Pfas, Smc6, Exosc4, Ndufb7, Ddx51, Shoc2, Ubl5, Gm20738, Prpf38a,
Mir3105, Ints9, Trappc3, Mad2l2, Rpusd3, Actr10, Top3a, Rnaseh1, Cbfb, Sgf29, Gtf3c5, Gm14326, Trim28, Cct6a, Mon2, Gins3, Banf1, Kif11, Rtf1, Rps27, H2ax, Rps29, Usp39, Actb, Ndufa2,
Hspa5, Birc5, Pira2, Xpo1, Srsf10, Ube2j2, Nrf1, Msto1, Rnaseh2c, Mtif2, Ttc4, Taf1b, Mir466m, Sars2, Aco2, Rfc4, Cog6, Mir6984, Pyroxd1, Cog4, Nop56, Gadd45gip1, Rfk, Vmn2r46, Cmas,
Arid1a, Echs1, Ptpmt1, H4c11, Defa38, Nfyc, Dhrsx, Coq8b, Rpl29, Cox6c, Arl1, Tubg1, Polr3k, Ttc1, Hjurp, Mpdu1, Fpgs, Mdh2, Romo1, Rps17, Ddx39b, Palb2, Kdsr, Timm22, H4c18,
Rrp1, Afg2b, Pdap1, Alyref, Gm20604, Ap2s1, Sf3b3, Polr1a, Rad1, Srrm1, Lamtor5, Mrpl38, Eif4a3, Rbm25, Grwd1, Bop1, H2bc24, Nrdc, Spin2-ps1, Ppa2, Mrps26, Nsmce4a, Mir7029, Dnttip2, Mir669a-11,
Rbm33, Rpl14, Kpnb1, Rpsa, Lars2, Pelo, Gm14625, Gm14151, Cnot2, Ddx59, Ak6, Furin, Elac2, Alg11, Fadd, Clp1, Yju2b, Gemin2, Vmn1r241, Ccl21b, Tpt1, Rpl13a, Polr2i, Rpl6, Tamm41,
Fars2, H2bc14, Scgb1b29, Dimt1, Psmb3, Polr2e, Isca2, Ice1, Gm13285, Med12, Ap2m1, Mrpl15, Wdr18, Kansl1, Pdcd7, Paf1, Rpl18a, Mllt1, Atg3, Speer4a3, Mrpl37, Bcl2a1d, Smarcd2, Ikzf1, Kidins220,
Lsm11, Naa20, Snrnp25, Med19, Ss18l2, Gars1, Vmn2r36, Vps29, Taf2, Nxt1, Spc24, Hsd3b4, Vps52, Mir669o, Rbbp6, Fsaf1, Pfn1, Cdca8, Hmgb1, Espl1, Rbmy, Acin1, Sytl3, Scd2, Dtl,
Nars2, Stk11, Cwc15, Clic5, Efl1, Cpsf1, Pdia6, Mtpap, Mrps16, Rbx1, Atp6v1a, Mrps14, Sart3, Ddx47, Tsr2, Ncoa5, Utp11, Naf1, Ramac, Mcmbp, Lsm3, Wdr75, Psma2, Cox10, Ddx49,
Odr4, Uqcrc2, Mbtps2, Get1, Cul3, Atg10, Zfp960, Fignl1, Dync1h1, Rps23rg1, Polr3h, Cstf1, Rplp1, Actr6, Prpf19, Kat7, Sugt1, Ppwd1, Med24, Ipo9, Tmed2, Ruvbl1, Arl2, Pmpca, Ip6k1,
4930474N05Rik, Atp6v0b, Wdr83, Zfp966, Pitrm1, Elof1, Polr2m, Dync1i2, Dpagt1, Mir3472, H2bc13, Nvl, Ing3, Pnn, Mir3473b, Vmn1r208, Trappc11, Gm10375, Ecsit, Sp140, Clasrp, Mcm3, Hira, Nmt1, Rpl10,
Wdr77, Pam16, Usp16, Srrd, Dcaf7, Trrap, Nol10, Ndufb10, Ctr9, Mir3572, Dnm1l, Hnrnpl, Atp5mg, Itgb5, Nup85, Rexo2, Tyms, Wdr46, Rhox2b, Fen1, Cpox, Cdc42, Bccip, Ctdnep1, Uba6,
Gm7609, Eif2b3, Nsmce1, Mir7036, Ube4b, H3c14, Mterf4, Nxph1, Mims1, Mdm2, Cdc73, Snrpd1, Thoc6, Mvk, Vma12, Wdr20, Tipin, Btbd35f4, Gps1, Ehmt2, Nup133, Ctdp1, Nedd1, Ythdc1, Gm4567,
Wdr59, Stt3a, Rhoa, Gart, Rpn2, Tra2b, Mir1946b, Mir3470b, Ndufs5, Gpr4, Rbm10, Fau, Ube2n, Gm5862, Atxn7l3, Pold2, Pagr1a, Taf13, Cyc1, Mtmr6, Aff1, Topbp1, Gpn1, U2surp, Slc39a10,
Mars1, Ei24, Sos1, Adar, H4c2, Hmbs, Zbtb14, Cenpn, Cenpi, Psmd11, Pnpt1, Itgb1bp1, Sharpin, Syvn1, Gale, Polg, Uqcrq, Dda1, Med13, Parn, Rrp9, Usp1, Prpf4, Polr2c, Rps14,
Brix1, Smarca4, Gpr157, Gmppb, Cdin1, Commd3, Knl1, Srsf11, Hcfc2, Lamtor2, Gtf2h1, Tubb5, Usp36, Dhodh, Rps25, Snupn, Hccs, Srp54c, Ufl1, Irs2, Rpa3, Golga7, Incenp, Rpl32, Nup205,
Timeless, Vars1, G3bp1, Wdr82, Ndufa1, Mrpl41, Plk4, Ctcf, Ptpa, Mybbp1a, Ddx54, Cnot8, Shmt1, Atp5f1a, Otud5, Ddx41, Ube2k, Polr3a, Birc6, Pgam1, Eif1ad19, Exoc3, Zbtb8os, Dmap1, Zfp781b,
Ipo13, Gse1, Wdr7, Rtf2, Sf1, Ccnt1, Nsa2, Rpl37, Srsf1, Cstf2, Pfdn1, Nr2c2ap, Ints13, Las1l, Anapc5, Nras, H2al1b, Scgb1b3, Eif2ak4, Lmbrd1, Slc3a2, Mcrs1, Nipbl, Eif3g, Tcp10b,
Eif3j1, Rad51c, Setd1a, Sbds, Ss18, Caprin1, Cdc6, Uros, Wdr55, Crh, Dnajb9, Vmn1r119, Supt20, Vmn1r170, Rpl3, Stxbp2, Lce1c, Lin52, Rbm5, Itfg2, Mrpl14, Xrn2, Cox17, Nampt, Rcc1l,
Orc5, Ndufaf1, Prelid3b, Rpf2, Phf12, Meaf6, Tbpl1, Psmc2, H2bc9, Isca1, Cct3, Afg2a, Prpf31, Agpat1, H2ac15, Rnf20, Gm14325, Pcna, Rprd2, Rabggta, Pop4, Amy2a3, Ube2c, Abcd4, Capzb,
Gtf3c3, Ccm2, Zfp987, Rcl1, Mir8111, Timm10, Cars1, Arf4, Ptcd3, Sdhaf2, Mrpl49, LTO1, Sap30, Jak1, Mau2, Dhx15, Taf10, Ubtf, Pold1, Mdm4, Vmp1, Arpc4, Use1, Vps51, Fh1,
Trmt112, Lars1, Gm20806, Pknox1, Zfp345, Pqbp1, Rbm28, Coq2, Med18, Clk3, Dna2, Aurka, Pa2g4, Zfp534, Ehmt1, Fance, Ears2, Fkbpl, Gm904, Vmn2r48, Lias, Vps41, Vps72, Mir692-2, Xlr,
Gtf2h2, Ipo5, Mvd, Bub3, Polr1e, Mcl1, Atp5pb, Ncapg, Aqr, Wac, H3c1, Tubgcp2, Abcf3, Kdm8, Hoxa7, Washc1, Psmg2, Rpl7l1, Map3k7, Kat8, Cct4, Lrif1, Prpf8, Hectd1, Wdr74,
Atp5f1d, Dctn3, Coa4, Nup214, Setdb1, Esco2, Commd8, Vps37a, Eif1ad3, Rad17, Zfp592, Elovl1, Pde4dip, Tefm, Pfdn5, Gnpnat1, Dsn1, Tmem41b, Atg5, Ndc1, Zfp825, Vps45, Tinf2, Rrp36, Ppih,
Ipo7, Npat, Dnajc13, Pafah1b1, Dennd2d, Ddx31, Nob1, Nr1d2, Gnl2, Ddx52, Atp6v0d1, Uqcrc1, Med20, Tfb1m, Zc3h11a, Eif2s1, Sco2, Exoc8, Rpe, Obox5, Lsm10, Try4, Yrdc, Npm1, Spcs3,
Utp20, Nat10, Atr, Pcid2, Sec63, Abcf1, H2ac6, Depdc5, Smarcb1, Polr2f, Thap12, Pgd, Pdcd11, Slu7, Dph6, Got2, Sdhc, Rab7, Dis3, Ube3d, Lsm6, Tatdn2, Tmem267, Tnpo1, Tsfm,
Vmn1r187, Wee1, Cops4, Eif2b4, Rmp24, Nup42, Prmt1, Smarcd1, Gnl3, Taf1d, Cltc, Gm20878, Ddrgk1, Pramel57, Btbd35f13, Rb1cc1, Pars2, Rbm15, Ssxb1, Rrp7a, Txn1, Med22, Exoc7, Csprs, Mis18bp1,
Xrn1, Mrpl27, Nelfcd, Rabl6, Copz1, Ints3, Ylpm1, Zcrb1, Med1, Ciapin1, Ndufb11, Zfp991, Gabpa, Tcof1, Dusp11, Mis18a, Ywhaz, Mnt, Nup155, Dctn6, Max, Mir713, Ncaph, H2-Q9, Pi4ka,
Gpn3, Ttf1, Rnf31, Traf2, Mir344d-3, Snrnp40, Cnot4, Cdc27, Nfyb, Tbcc, Rpl7, Erh, Ncbp1, Mrpl36, Foxred1, Cdk6, Rgp1, Mtg2, Med31, Psmc6, Riok2, Pinx1, Bysl, Usp22, Tax1bp1,
Srpra, Sf3a3, Cct2, Rad51d, Pomc, Retsat, Skic8, Ankrd10, Defa3, Dctn2, Zmiz1, Ascc2, Imp3, Atf7ip, Rpl12, Haus8, Rps7, Ndufa13, Kmt5a, Mrps17, Mir466l, Mocs3, Gm14288, Cenpl, Krtap6-6,
Tmem201, Slc38a2, Gzf1, Sec31a, Gatad1, Surf6, Rdh9, Gpn2, Wdr43, Mir1231, Leng1, Sephs1, Trappc1, Thoc7, Yars2, Atp5f1c, Gm3411, Mtrex, Mir3092, Ppie, Hinfp, Gosr2, Pcbp1, Noc3l, Xrcc4,
Bdp1, Mrpl20, Dnajb6, Rpp38, Zfp644, Or5ac20, Tbca, Polr3c, Rnaseh2a, Lrmda, Mir191, Naa35, Cox20, Gml2, E4f1, Cox15, Cited2, Cse1l, Dcaf13, Gm10670, Atp6v1e1, Csde1, Rps21, Sepsecs, Ash2l,
Ints15, Slc9a1, Snw1, Rbmx2, Ints8, Ndufb8, Mir1894, Sars1, Mir1943, Pbx2, Cd2bp2, Ndufaf5, Snapc4, Gm20736, Sec61b, Sec23b, Ppp2r1a, Utp18, Nasp, Mrps22, Yars1, Ranbp3
